CIAO2A
Homo sapiens, Harmonizome dataset CM4AI KOLF21J CRISPRi Gene Perturbation Atlas

cytosolic iron-sulfur assembly component 2A (NCBI Entrez Gene Database, 84191)

Set type: gene perturbation
Association: gene-gene perturbation associations by differential expression of gene A following perturbation of gene B
Measurement: gene expression by RNA-seq

Increased expression (248):
FOLR1, ZNF441, TM4SF20, EIF3CL, SCNN1G, OLFM4, ZFP3, TCF23, C6orf58, RANBP3L, CD53, PRSS41, SLC52A1, CCL25, SCGB1A1, ECE2, ZNF99, PCDHGB1, XKR3, RAB36, GIPC3, MAMDC4, OXER1, ALDH8A1, MMP12,
H2BC1, NMUR1, UBA7, PRELP, THSD1, SP5, TMEM176A, NANOS3, CHRNB2, SPINK6, GPAT2, SLC46A2, IZUMO3, CTRC, ANKRD22, ARPP21, NEU4, C10orf53, SLC30A7, OR12D2, SIGLEC7, TYRP1, POSTN, ADAMTSL5, BHLHE40,
SYCP3, SH2D6, TBX18, ADH1A, TMEM151A, FOXA1, CAMP, CIMIP4, TBC1D3L, LPIN3, SAG, MYPN, DYNLRB2, OR7D2, LRRC71, TAS1R1, FGFBP1, SPRR2A, ZNF726, WASH8P, SMIM31, EZHIP, CFAP276, H2AC1, WDR97,
IRAG2, TMOD4, HAO2, STARD6, NR0B1, ITK, IRF5, STAC, RAB41, ACTL10, ATP13A5, RAET1E, SLC22A16, XPNPEP2, AMBP, GOLGA6L4, SLC12A3, MIP, NHLRC1, IL6, SCRT1, CACNA1S, CYP3A4, SLC22A25, CATSPER3,
SCG2, SLC10A6, ADAMDEC1, TBPL2, CALR3, CALML5, LY96, ACSM4, AZIN2, TBC1D21, NT5DC4, MORN5, TSPYL6, AMER2, CABP7, CARNS1, CHIT1, SPATA9, IL40, IL21R, SUPT20HL1, KCNA6, S100A14, GRIN1, SLC11A1,
MRGPRE, TREH, SEMG1, SEC14L3, TP53AIP1, POU2AF1, APBB1IP, ROM1, EPX, LDLRAD1, EFCAB12, POU4F1, LMX1B, SCN2B, IRX4, GHRH, RHOJ, GCNT3, SMCO3, LPAR1, GPRC5A, MLC1, PFN4, SH2D1B, LRRC74B,
CRHBP, NR5A1, MYLK2, VAV1, CAD, EBI3, AMY2B, C9orf43, RNPEPL1, EPB41L2, FPR3, SEPTIN7, HDGFL2, DCAF10, JUNB, MCAT, SMNDC1, WDR89, MKLN1, GTF2IRD2B, CEP85, FAM3B, MBD3, PHAX, MTRFR,
ATP6V0A1, TBX19, DNAJB2, TNFSF9, SPATC1L, SPC25, PRAG1, RPUSD1, NAALADL2, PHF21A, EMC6, UBE2D4, FRAS1, NFKB1, EEF1A2, C22orf23, FKBP14, GOPC, H3C4, SAMM50, PI4KB, PAK1, PPIL3, PTCH1, ANXA7,
KCNK12, POPDC3, VSTM2L, FETUB, FAM217B, ARL17A, ARID4B, DNMT3B, RFK, RAD54L2, SNX6, KHSRP, SEPSECS, LMNB1, SPRY1, RAB39A, MIIP, CNTD1, HPCA, CHRNB4, SNAP29, FGF23, FHIP2B, IQCN, PABPC4L,
RNF112, BARX1, RELB, SLCO2A1, IRF9, UNC119, GLE1, UBN1, PSKH1, BLACAT1, ZNF519, EXOSC1, ZNF454, PRPF38B, SAR1B, RDH14, ABR, RACK1, TP53I3, DFFA, KIAA0319, ARFIP1, NCOA3

Decreased expression (108):
- ZBTB48 (zinc finger and BTB domain containing 48)
- LTBR (lymphotoxin beta receptor)
- TEKTIP1 (tektin bundle interacting protein 1)
- DNAI1 (dynein axonemal intermediate chain 1)
- CRLF2 (cytokine receptor like factor 2)
- ADRA1D (adrenoceptor alpha 1D)
- LHX1 (LIM homeobox 1)
- PCP4L1 (Purkinje cell protein 4 like 1)
- PLIN4 (perilipin 4)
- PSPN (persephin)
- CYSRT1 (cysteine rich tail 1)
- MAT1A (methionine adenosyltransferase 1A)
- PLPP1 (phospholipid phosphatase 1)
- TMEM154 (transmembrane protein 154)
- CAPN5 (calpain 5)
- HP1BP3 (heterochromatin protein 1 binding protein 3)
- CAPZA1 (capping actin protein of muscle Z-line subunit alpha 1)
- ATL2 (atlastin GTPase 2)
- AGTR1 (angiotensin II receptor type 1)
- ALOX15 (arachidonate 15-lipoxygenase)
- SACK1A (scaffolding CK1 anchoring protein A)
- NKX3-1 (NK3 homeobox 1)
- CLNK (cytokine dependent hematopoietic cell linker)
- HHEX (hematopoietically expressed homeobox)
- ALDH1A1 (aldehyde dehydrogenase 1 family member A1)
- NPAP1 (nuclear pore associated protein 1)
- TXLNB (taxilin beta)
- RASSF5 (Ras association domain family member 5)
- CLCF1 (cardiotrophin like cytokine factor 1)
- ENPP6 (ectonucleotide pyrophosphatase/phosphodiesterase 6)
- SLC46A1 (solute carrier family 46 member 1)
- PAQR6 (progestin and adipoQ receptor family member 6)
- HLA-DMB (major histocompatibility complex, class II, DM beta)
- DNAAF8 (dynein axonemal assembly factor 8)
- MLN (motilin)
- FCMR (Fc mu receptor)
- LYL1 (LYL1 basic helix-loop-helix family member)
- CDH15 (cadherin 15)
- REP15 (RAB15 effector protein)
- KLRF1 (killer cell lectin like receptor F1)
- PIH1D2 (PIH1 domain containing 2)
- FATE1 (fetal and adult testis expressed 1)
- AGT (angiotensinogen)
- TCEA3 (transcription elongation factor A3)
- ESR1 (estrogen receptor 1)
- TMEM132E (transmembrane protein 132E)
- GNG8 (G protein subunit gamma 8)
- PLPP5 (phospholipid phosphatase 5)
- PTPRQ (protein tyrosine phosphatase receptor type Q)
- COMMD3 (COMM domain containing 3)
- ZNF155 (zinc finger protein 155)
- TUFT1 (tuftelin 1)
- AGL (amylo-alpha-1,6-glucosidase and 4-alpha-glucanotransferase)
- CTNNA1 (catenin alpha 1)
- ZNF555 (zinc finger protein 555)
- CIAO2A (cytosolic iron-sulfur assembly component 2A)
- OLFM2 (olfactomedin 2)
- USP22 (ubiquitin specific peptidase 22)
- SEC23IP (SEC23 interacting protein)
- SNPH (syntaphilin)
- SLC22A31 (solute carrier family 22 member 31)
- CDKN2D (cyclin dependent kinase inhibitor 2D)
- CTSV (cathepsin V)
- TULP4 (TUB like protein 4)
- ATXN1L (ataxin 1 like)
- DDA1 (DET1 and DDB1 associated 1)
- CACNA1C (calcium voltage-gated channel subunit alpha1 C)
- PIWIL4 (piwi like RNA-mediated gene silencing 4)
- MRPS31 (mitochondrial ribosomal protein S31)
- ARHGEF35 (Rho guanine nucleotide exchange factor 35)
- TNS3 (tensin 3)
- VIRMA (vir like m6A methyltransferase associated)
- RPL3L (ribosomal protein L3 like)
- ZC3H11A (zinc finger CCCH-type containing 11A)
- AKNA (AT-hook transcription factor)
- GRIA4 (glutamate ionotropic receptor AMPA type subunit 4)
- SLC47A1 (solute carrier family 47 member 1)
- PRSS35 (serine protease 35)
- FAM86B1 (family with sequence similarity 86 member B1 (gene/pseudogene))
- CPEB3 (cytoplasmic polyadenylation element binding protein 3)
- REM2 (RRAD and GEM like GTPase 2)
- ACBD3 (acyl-CoA binding domain containing 3)
- KLHL22 (kelch like family member 22)
- OMD (osteomodulin)
- AZI2 (5-azacytidine induced 2)
- FBXW5 (F-box and WD repeat domain containing 5)
- HSPA9 (heat shock protein family A (Hsp70) member 9)
- ANKMY2 (ankyrin repeat and MYND domain containing 2)
- PDXK (pyridoxal kinase)
- SPDYE5 (speedy/RINGO cell cycle regulator family member E5)
- TOR1AIP2 (torsin 1A interacting protein 2)
- PURA (purine rich element binding protein A)
- SCN8A (sodium voltage-gated channel alpha subunit 8)
- ARHGEF5 (Rho guanine nucleotide exchange factor 5)
- MID1 (midline 1)
- SCN4A (sodium voltage-gated channel alpha subunit 4)
- PDGFA (platelet derived growth factor subunit A)
- PAGR1 (PAXIP1 associated glutamate rich protein 1)
- HOOK1 (hook microtubule tethering protein 1)
- HSD17B6 (hydroxysteroid 17-beta dehydrogenase 6)
- SMIM18 (small integral membrane protein 18)
- FBXO27 (F-box protein 27)
- BTBD7 (BTB domain containing 7)
- PGAM5 (PGAM family member 5, mitochondrial serine/threonine protein phosphatase)
- PKHD1 (PKHD1 ciliary IPT domain containing fibrocystin/polyductin)
- FBXO46 (F-box protein 46)
- ZNF785 (zinc finger protein 785)
- COX18 (cytochrome c oxidase assembly factor COX18)
